Gene list: MGS1499 Murine ventricle Gata4 heterozygotes v WT GSE5500
Species: Mus musculus
Database: Enrichr library SysMyo Muscle Gene Sets
Study: GSE5500
Set type: genes differentially expressed in disease samples or models against controls
Resource: http://sys-myo.rhcloud.com/

Up-regulated or higher (116):
- Acer2 (alkaline ceramidase 2)
- Adh1 (alcohol dehydrogenase 1 (class I))
- Ankrd1 (ankyrin repeat domain 1)
- Ap3b1 (adaptor-related protein complex 3, beta 1 subunit)
- Arfgap3 (ARF GTPase activating protein 3)
- Por (cytochrome p450 oxidoreductase)
- Bcl2l1 (BCL2-like 1)
- Bmp4 (bone morphogenetic protein 4)
- Ccdc181 (coiled-coil domain containing 181)
- Ccdc71l (coiled-coil domain containing 71 like)
- Ccn2 (cellular communication network factor 2)
- Ccng2 (cyclin G2)
- Cd6 (CD6 antigen)
- Cdkl1 (cyclin dependent kinase like 1)
- Cebpb (CCAAT/enhancer binding protein beta)
- Cebpd (CCAAT/enhancer binding protein delta)
- Cfap36 (cilia and flagella associated protein 36)
- Ciart (circadian associated repressor of transcription)
- Cipc (CLOCK interacting protein, circadian)
- Clip1 (CAP-GLY domain containing linker protein 1)
- Cobll1 (Cobl-like 1)
- Cp (ceruloplasmin)
- Crebrf (CREB3 regulatory factor)
- Cutc (cutC copper transporter)
- Cys1 (cystin 1)
- Dbp (D site albumin promoter binding protein)
- Dnttip1 (deoxynucleotidyltransferase, terminal, interacting protein 1)
- Eif4ebp1 (eukaryotic translation initiation factor 4E binding protein 1)
- Hlf (HLF transcription factor, PAR bZIP family)
- Ephx1 (epoxide hydrolase 1, microsomal)
- Fam107a (family with sequence similarity 107, member A)
- Fam117b (family with sequence similarity 117, member B)
- Fam53c (family with sequence similarity 53, member C)
- Fhl1 (four and a half LIM domains 1)
- Fmo2 (flavin containing monooxygenase 2)
- Foxo3 (forkhead box O3)
- Gabarapl1 (GABA type A receptor associated protein like 1)
- Gclm (glutamate-cysteine ligase, modifier subunit)
- Gcnt1 (glucosaminyl (N-acetyl) transferase 1, core 2)
- Gdf15 (growth differentiation factor 15)
- Gnptab (N-acetylglucosamine-1-phosphate transferase, alpha and beta subunits)
- Gsta3 (glutathione S-transferase, alpha 3)
- Hdac4 (histone deacetylase 4)
- Herpud1 (homocysteine-inducible, endoplasmic reticulum stress-inducible, ubiquitin-like domain member 1)
- Hey1 (hairy/enhancer-of-split related with YRPW motif 1)
- Ier3 (immediate early response 3)
- Ier5 (immediate early response 5)
- Ifitm6 (interferon induced transmembrane protein 6)
- Igfbp7 (insulin-like growth factor binding protein 7)
- Irs2 (insulin receptor substrate 2)
- Kcna5 (potassium voltage-gated channel, shaker-related subfamily, member 5)
- Klf15 (Kruppel-like transcription factor 15)
- Lonrf1 (LON peptidase N-terminal domain and ring finger 1)
- Lsm10 (U7 snRNP-specific Sm-like protein LSM10)
- Map2k6 (mitogen-activated protein kinase kinase 6)
- Mcf2l (mcf.2 transforming sequence-like)
- Mfap4 (microfibrillar-associated protein 4)
- Mgp (matrix Gla protein)
- Mid1ip1 (Mid1 interacting protein 1 (gastrulation specific G12-like (zebrafish)))
- Mtmr14 (myotubularin related protein 14)
- Mxd4 (Max dimerization protein 4)
- Mylip (myosin regulatory light chain interacting protein)
- Nampt (nicotinamide phosphoribosyltransferase)
- Nploc4 (NPL4 homolog, ubiquitin recognition factor)
- Nr1d2 (nuclear receptor subfamily 1, group D, member 2)
- Pald1 (phosphatase domain containing, paladin 1)
- Pbdc1 (polysaccharide biosynthesis domain containing 1)
- Per2 (period circadian clock 2)
- Phax (phosphorylated adaptor for RNA export)
- Pik3ip1 (phosphoinositide-3-kinase interacting protein 1)
- Pir (pirin)
- Plcl2 (phospholipase C-like 2)
- Pnpla7 (patatin-like phospholipase domain containing 7)
- Pnrc1 (proline-rich nuclear receptor coactivator 1)
- Ppfia1 (protein tyrosine phosphatase, receptor type, f polypeptide (PTPRF), interacting protein (liprin), alpha 1)
- Prcp (prolylcarboxypeptidase (angiotensinase C))
- Ptp4a1 (protein tyrosine phosphatase 4a1)
- Ptprb (protein tyrosine phosphatase receptor type B)
- Rapgef5 (Rap guanine nucleotide exchange factor (GEF) 5)
- Rasgef1b (RasGEF domain family, member 1B)
- Retreg1 (reticulophagy regulator 1)
- Rhobtb1 (Rho-related BTB domain containing 1)
- S1pr1 (sphingosine-1-phosphate receptor 1)
- Sar1a (secretion associated Ras related GTPase 1A)
- Sbk1 (SH3-binding kinase 1)
- Selenot (selenoprotein T)
- Sesn1 (sestrin 1)
- Sgms1 (sphingomyelin synthase 1)
- Sgpl1 (sphingosine phosphate lyase 1)
- Sh2d3c (SH2 domain containing 3C)
- Shld1 (shieldin complex subunit 1)
- Slc10a6 (solute carrier family 10 (sodium/bile acid cotransporter family), member 6)
- Slc1a5 (solute carrier family 1 (neutral amino acid transporter), member 5)
- Slc25a26 (solute carrier family 25 (mitochondrial carrier, phosphate carrier), member 26)
- Slc25a33 (solute carrier family 25, member 33)
- Slc2a1 (solute carrier family 2 (facilitated glucose transporter), member 1)
- Slc46a3 (solute carrier family 46, member 3)
- Sox7 (SRY (sex determining region Y)-box 7)
- Sqstm1 (sequestosome 1)
- Stk11ip (serine/threonine kinase 11 interacting protein)
- Sult1a1 (sulfotransferase family 1A, phenol-preferring, member 1)
- Tbc1d19 (TBC1 domain family, member 19)
- Tcta (T cell leukemia translocation altered gene)
- Tef (thyrotroph embryonic factor)
- Tent5a (terminal nucleotidyltransferase 5A)
- Timp3 (tissue inhibitor of metalloproteinase 3)
- Timp4 (tissue inhibitor of metalloproteinase 4)
- Tmem144 (transmembrane protein 144)
- Tor1aip1 (torsin A interacting protein 1)
- Trp53i13 (transformation related protein 53 inducible protein 13)
- Tspan4 (tetraspanin 4)
- Ubxn8 (UBX domain protein 8)
- Zbtb16 (zinc finger and BTB domain containing 16)
- Zfp652os (zinc finger protein 652, opposite strand)
- Zfp655 (zinc finger protein 655)
- Zpr1 (ZPR1 zinc finger)
